# CPC012 HA1E 6H-BRD-K25731886-10.0

Organism: Homo sapiens
Source: Enrichr library LINCS L1000 Chem Pert
Set type: genes differentially expressed after treatment with a drug or compound
Resource: https://clue.io/

Up-regulated or higher (79):
- H2BC8 (H2B clustered histone 8)
- BICD2 (BICD cargo adaptor 2)
- AASS (aminoadipate-semialdehyde synthase)
- MARS1 (methionyl-tRNA synthetase 1)
- SFRP1 (secreted frizzled related protein 1)
- CD33 (CD33 molecule)
- OGFOD1 (2-oxoglutarate and iron dependent oxygenase domain containing 1)
- CCND2 (cyclin D2)
- TMEM106C (transmembrane protein 106C)
- DEFB1 (defensin beta 1)
- ARID4B (AT-rich interaction domain 4B)
- HSPG2 (heparan sulfate proteoglycan 2)
- ETF1 (eukaryotic translation termination factor 1)
- TGM2 (transglutaminase 2)
- IL16 (interleukin 16)
- COL11A1 (collagen type XI alpha 1 chain)
- HLA-DRA (major histocompatibility complex, class II, DR alpha)
- PKLR (pyruvate kinase L/R)
- CREB1 (cAMP responsive element binding protein 1)
- INHBE (inhibin subunit beta E)
- PATJ (PATJ crumbs cell polarity complex component)
- GOLGA2 (golgin A2)
- RPA1 (replication protein A1)
- FERMT2 (FERM domain containing kindlin 2)
- NPEPL1 (aminopeptidase like 1)
- GABBR2 (gamma-aminobutyric acid type B receptor subunit 2)
- PGGT1B (protein geranylgeranyltransferase type I subunit beta)
- NRIP3 (nuclear receptor interacting protein 3)
- KCNS3 (potassium voltage-gated channel modifier subfamily S member 3)
- SERPINB13 (serpin family B member 13)
- EI24 (EI24 autophagy associated transmembrane protein)
- COCH (cochlin)
- TBC1D1 (TBC1 domain family member 1)
- PPP1CA (protein phosphatase 1 catalytic subunit alpha)
- HAVCR1 (hepatitis A virus cellular receptor 1)
- KERA (keratocan)
- PPP1R14B (protein phosphatase 1 regulatory inhibitor subunit 14B)
- KCNA2 (potassium voltage-gated channel subfamily A member 2)
- NFIB (nuclear factor I B)
- ANK2 (ankyrin 2)
- PPIA (peptidylprolyl isomerase A)
- NTRK2 (neurotrophic receptor tyrosine kinase 2)
- KNG1 (kininogen 1)
- PPFIBP2 (PPFIB scaffold protein 2)
- NPRL3 (NPR3 like, GATOR1 complex subunit)
- ZNRF4 (zinc and ring finger 4)
- LHCGR (luteinizing hormone/choriogonadotropin receptor)
- XK (X-linked Kx blood group antigen, Kell and VPS13A binding protein)
- KDM4A (lysine demethylase 4A)
- TRIB3 (tribbles pseudokinase 3)
- EFCAB11 (EF-hand calcium binding domain 11)
- LSM14A (LSM14A mRNA processing body assembly factor)
- COPZ1 (coat protein complex I subunit zeta 1)
- NPM1 (nucleophosmin 1)
- CCKAR (cholecystokinin A receptor)
- PLEKHH3 (pleckstrin homology, MyTH4 and FERM domain containing H3)
- PIGF (phosphatidylinositol glycan anchor biosynthesis class F)
- EPAS1 (endothelial PAS domain protein 1)
- BRCA1 (BRCA1 DNA repair associated)
- ATP2A3 (ATPase sarcoplasmic/endoplasmic reticulum Ca2+ transporting 3)
- NPHS1 (NPHS1 adhesion molecule, nephrin)
- ANAPC5 (anaphase promoting complex subunit 5)
- SOX11 (SRY-box transcription factor 11)
- PRX (periaxin)
- CYP2R1 (cytochrome P450 family 2 subfamily R member 1)
- CAST (calpastatin)
- REEP4 (receptor accessory protein 4)
- SERPINA6 (serpin family A member 6)
- ITCH (itchy E3 ubiquitin protein ligase)
- IGFALS (insulin like growth factor binding protein acid labile subunit)
- HAX1 (HCLS1 associated protein X-1)
- RREB1 (ras responsive element binding protein 1)
- ALG12 (ALG12 alpha-1,6-mannosyltransferase)
- CAD (carbamoyl-phosphate synthetase 2, aspartate transcarbamylase, and dihydroorotase)
- DNMT1 (DNA methyltransferase 1)
- ABI2 (abl interactor 2)
- TAPBPL (TAP binding protein like)
- KCND3 (potassium voltage-gated channel subfamily D member 3)
- HTR3A (5-hydroxytryptamine receptor 3A)

Down-regulated or lower (38):
CACNB1 ATG3 DOCK6 CALM1 CHD7 LDB3 CALCB CIB2 EPHA7 BAX ICOS GNL3L ABHD5 TLR4 AP3D1 FAM120A ARRB2 ERBIN HCG4B WDR26 DNAJC9 DDR1 HLA-DRA TOP2A ATP2A3
TPGS2 RTN2 DHX29 GPATCH8 DYRK1B BABAM2 PSMD4 HCG4 CHRNA3 C9 FEZ2 HADH PPP2R3C
